LJP009 A549 24H-dabrafenib-1.11
Homo sapiens, Enrichr library LINCS L1000 Chem Pert

Set type: genes differentially expressed after treatment with a drug or compound
Resource: https://clue.io/

Up-regulated or higher (10):
ASNS, CEACAM6, HLA-DQA1, ID1, IGHD, IGHM, NFATC3, PHGDH, SLC38A1, SULF1

Down-regulated or lower (3):
- C5AR1 (complement C5a receptor 1)
- KCTD12 (potassium channel tetramerization domain containing 12)
- MYLK (myosin light chain kinase)
